AD-43-XJ59_0.1uM
Homo sapiens, Harmonizome dataset NIBR DRUG-seq U2OS MoA Box Gene Expression Profiles

Dose=0.1uM, Lucerastat, Ceramide Glucosyltransferase Inhibitors targeting UGCG (Novartis, 501391)

Link: https://pubchem.ncbi.nlm.nih.gov/compound/501391
Set type: drug perturbation
Association: gene-drug perturbation associations by differential expression of gene following drug perturbation
Measurement: gene expression by RNA-seq

Increased expression (43):
- RPS18 (ribosomal protein S18)
- RPS14 (ribosomal protein S14)
- RPS16 (ribosomal protein S16)
- RPL18A (ribosomal protein L18a)
- MYL2 (myosin light chain 2)
- GNG5 (G protein subunit gamma 5)
- MAGED1 (MAGE family member D1)
- UBE2C (ubiquitin conjugating enzyme E2 C)
- RHOG (ras homolog family member G)
- RRP9 (ribosomal RNA processing 9, U3 small nucleolar RNA binding protein)
- HSPB1 (heat shock protein family B (small) member 1)
- COX8A (cytochrome c oxidase subunit 8A)
- SNRPB (small nuclear ribonucleoprotein polypeptides B and B1)
- PPDPF (pancreatic progenitor cell differentiation and proliferation factor)
- CDC20 (cell division cycle 20)
- EIF5AL1 (eukaryotic translation initiation factor 5A like 1)
- KEAP1 (kelch like ECH associated protein 1)
- TLCD1 (TLC domain containing 1)
- BCAR1 (BCAR1 scaffold protein, Cas family member)
- HMGA1 (high mobility group AT-hook 1)
- RPLP0 (ribosomal protein lateral stalk subunit P0)
- KRT17 (keratin 17)
- ACTN4 (actinin alpha 4)
- LMNA (lamin A/C)
- APEH (acylaminoacyl-peptide hydrolase)
- TNNI3 (troponin I3, cardiac type)
- HSD17B10 (hydroxysteroid 17-beta dehydrogenase 10)
- SRMS (src-related kinase lacking C-terminal regulatory tyrosine and N-terminal myristylation sites)
- PEX14 (peroxisomal biogenesis factor 14)
- UQCR10 (ubiquinol-cytochrome c reductase, complex III subunit X)
- PRAF2 (PRA1 domain family member 2)
- MFAP2 (microfibril associated protein 2)
- FAM50A (family with sequence similarity 50 member A)
- SEC61A1 (SEC61 translocon subunit alpha 1)
- BSG (basigin (Ok blood group))
- CYBC1 (cytochrome b-245 chaperone 1)
- RABAC1 (Rab acceptor 1)
- CD81 (CD81 molecule)
- TMEM147 (transmembrane protein 147)
- TBCB (tubulin folding cofactor B)
- ATOX1 (antioxidant 1 copper chaperone)
- BUD31 (BUD31 spliceosome associated protein)
- RPL15 (ribosomal protein L15)

Decreased expression (42):
SLC25A5, RPL12, MRPL15, PTGES3, HINFP, RPS23, AMPH, NPM1, MYL12A, ATP5F1B, RRAS2, ARMC10, ARPC2, ATP5PF, CNIH1, SMU1, SEC31A, JPT1, CSTF1, RPS20, DYNLL1, SEH1L, CD63, RAP2B, PKNOX1,
RPS12, OSBPL9, CKS2, YPEL5, S100A10, RPS17, CHCHD2, KMT5B, LSM6, ACTR2, TYW3, POLE4, CDK2AP1, TPT1, MAEA, STYX, RPL34
